LJP008 HA1E 24H-AZ20-10
Homo sapiens, Enrichr library LINCS L1000 Chem Pert

Set type: genes differentially expressed after treatment with a drug or compound
Resource: https://clue.io/

Up-regulated or higher (100):
ABCG1, ABHD4, ACTA2, ALDH5A1, AREG, ATF3, AVPI1, BAX, BTG2, BTG3, CCND2, CD55, CD70, CDKN1A, CES2, CLEC2B, CLGN, CXCL8, DDB2, DSP, DUSP6, DYRK3, EGR1, EGR2, EIF5,
EPAS1, EREG, ETHE1, FABP4, FAS, FDXR, FOSL1, G0S2, GADD45A, GALE, GDF15, GNA11, GPC1, H1-2, H2AC25, H2BC12, H2BC12L, HDAC6, HLA-B, HLA-C, HSD17B11, ID1, IER5, IMPDH2, INPP1,
IRS2, ISCU, JAG1, KLF5, KRT14, KRT17, KRT5, MKNK2, MYB, N4BP2L1, NFKBIA, NOP53, NT5E, OXA1L, P4HTM, PDE2A, PLAUR, PMAIP1, POLR1D, PPL, PRSS21, PRTN3, PSPH, PTP4A1, RALGDS,
RELB, RPL36, RPS27L, RSL1D1, S100A2, SERPINB3, SERPINB5, SESN1, SLC25A6, SNHG32, SOD2, SPRY2, SST, STAT1, TAC1, TGFA, THBD, TKTL1, TMEM158, TNFAIP3, TNFRSF10B, TOB1, YBX3, ZDHHC11, ZMAT3

Down-regulated or lower (131):
LAMB1, INSIG1, IMPA2, DPYSL3, IGF1, FN1, DUSP10, GLIPR1, RHOBTB3, GTPBP8, DMTF1, CALD1, MLLT11, SDC2, SELENBP1, PVALB, FABP7, PTN, YWHAH, CTSC, LEF1, LYZ, RGS13, HMGCS1, PCOLCE,
COL5A2, AKAP12, BNIP3, HSPB8, ASCL1, ALDH1A1, LPIN1, DBI, HAT1, COL1A2, FDFT1, PPIC, ADGRL2, MSMO1, ENPP1, PGM1, YWHAE, NREP, ANOS1, IGL, TPM4, TCIM, SLC16A3, CCNB1, TAGLN2,
CBR3, NDNF, VLDLR, NSF, RARRES2, LEPR, DCN, RDH11, MPZL1, UGT2B28, PLOD2, SERPINF1, CFI, WNT5A, PRDX2, RARRES1, AK4, CRYAB, GLB1, COL6A3, NR2F2, SCD, CP, LCN2, HGF,
C1R, ITGAE, TSPAN13, WWTR1, BNIP3L, DCAF6, MFAP4, CDH2, CADM1, EPHB2, DNM1, HOXA10, GULP1, VCAN, EIF5A, IDI1, WFDC2, NLGN4X, SLC39A8, MTERF3, TNC, MGP, SQLE, LUM, HK2,
AQP1, NAV3, IGFBP5, TMEM45A, PGK1, RBP1, COLEC12, SPARC, LRRC17, IL1R1, LAMA4, CDH11, QPRT, PTGIS, ZBTB20, GJA1, NT5DC2, KDELR3, NEDD9, EPHA3, PYCR1, OAT, PRKCA, SLIT2, MBNL1,
TMEM100, PRSS23, LXN, VCAM1, HILPDA, RHOB
